CPC005 A375 24H-tamoxifen, 4-hydroxy-, (z)--10.0
Homo sapiens, Enrichr library LINCS L1000 Chem Pert

Set type: genes differentially expressed after treatment with a drug or compound
Resource: https://clue.io/

Up-regulated or higher (135):
- CIZ1 (CDKN1A interacting zinc finger protein 1)
- CLTA (clathrin light chain A)
- BATF (basic leucine zipper ATF-like transcription factor)
- CA12 (carbonic anhydrase 12)
- DOCK9 (dedicator of cytokinesis 9)
- CHRDL1 (chordin like 1)
- ITGB5 (integrin subunit beta 5)
- ZNF132 (zinc finger protein 132)
- CYP2J2 (cytochrome P450 family 2 subfamily J member 2)
- ARIH1 (ariadne RBR E3 ubiquitin protein ligase 1)
- AQP1 (aquaporin 1 (Colton blood group))
- TANC2 (tetratricopeptide repeat, ankyrin repeat and coiled-coil containing 2)
- CAPRIN2 (caprin family member 2)
- EN2 (engrailed homeobox 2)
- FBXO11 (F-box protein 11)
- ATXN1 (ataxin 1)
- ABL1 (ABL proto-oncogene 1, non-receptor tyrosine kinase)
- CASP10 (caspase 10)
- NAXD (NAD(P)HX dehydratase)
- CACNA1D (calcium voltage-gated channel subunit alpha1 D)
- APBA3 (amyloid beta precursor protein binding family A member 3)
- CDC20 (cell division cycle 20)
- MAPRE3 (microtubule associated protein RP/EB family member 3)
- DNMT3L (DNA methyltransferase 3 like)
- CCL17 (C-C motif chemokine ligand 17)
- EDA (ectodysplasin A)
- RTN3 (reticulon 3)
- DNTTIP2 (deoxynucleotidyltransferase terminal interacting protein 2)
- ZNRF4 (zinc and ring finger 4)
- CLPX (caseinolytic mitochondrial matrix peptidase chaperone subunit X)
- APRT (adenine phosphoribosyltransferase)
- OAZ2 (ornithine decarboxylase antizyme 2)
- BCKDK (branched chain keto acid dehydrogenase kinase)
- AAK1 (AP2 associated kinase 1)
- CDS2 (CDP-diacylglycerol synthase 2)
- GPR12 (G protein-coupled receptor 12)
- GMNN (geminin DNA replication inhibitor)
- PMAIP1 (phorbol-12-myristate-13-acetate-induced protein 1)
- GNB5 (G protein subunit beta 5)
- ATP6V0A2 (ATPase H+ transporting V0 subunit a2)
- CDK2 (cyclin dependent kinase 2)
- LILRB3 (leukocyte immunoglobulin like receptor B3)
- DCC (DCC netrin 1 receptor)
- TDRD3 (tudor domain containing 3)
- LINC03124 (long independently transcribed non-coding RNA 3124)
- ARHGAP28 (Rho GTPase activating protein 28)
- ARID4B (AT-rich interaction domain 4B)
- ST8SIA3 (ST8 alpha-N-acetyl-neuraminide alpha-2,8-sialyltransferase 3)
- ACO2 (aconitase 2)
- ANKMY1 (ankyrin repeat and MYND domain containing 1)
- SMC1A (structural maintenance of chromosomes 1A)
- PRDM16 (PR/SET domain 16)
- DAPK1 (death associated protein kinase 1)
- AKR1C2 (aldo-keto reductase family 1 member C2)
- INF2 (inverted formin 2)
- NR0B1 (nuclear receptor subfamily 0 group B member 1)
- TP53BP1 (tumor protein p53 binding protein 1)
- KCNA4 (potassium voltage-gated channel subfamily A member 4)
- CD40 (CD40 molecule)
- TMT1A (thiol methyltransferase 1A)
- DLGAP4 (DLG associated protein 4)
- EP400 (E1A binding protein p400)
- CLTB (clathrin light chain B)
- CYP2E1 (cytochrome P450 family 2 subfamily E member 1)
- CBFA2T2 (CBFA2/RUNX1 partner transcriptional co-repressor 2)
- ARHGAP19 (Rho GTPase activating protein 19)
- ITGBL1 (integrin subunit beta like 1)
- MSH6 (mutS homolog 6)
- ENSA (endosulfine alpha)
- ITGA2 (integrin subunit alpha 2)
- DUSP22 (dual specificity phosphatase 22)
- STK10 (serine/threonine kinase 10)
- EPRS1 (glutamyl-prolyl-tRNA synthetase 1)
- DLGAP1 (DLG associated protein 1)
- KLHL27 (kelch like family member 27)
- DBH (dopamine beta-hydroxylase)
- COMMD4 (COMM domain containing 4)
- ABI2 (abl interactor 2)
- LAMB4 (laminin subunit beta 4)
- EPAS1 (endothelial PAS domain protein 1)
- IL22RA1 (interleukin 22 receptor subunit alpha 1)
- ALMS1 (ALMS1 centrosome and basal body associated protein)
- CDC5L (cell division cycle 5 like)
- SASH3 (SAM and SH3 domain containing 3)
- FCAR (Fc alpha receptor)
- CDK4 (cyclin dependent kinase 4)
- KCNK5 (potassium two pore domain channel subfamily K member 5)
- ASAP2 (ArfGAP with SH3 domain, ankyrin repeat and PH domain 2)
- DSG2 (desmoglein 2)
- ASCL1 (achaete-scute family bHLH transcription factor 1)
- ARHGAP22 (Rho GTPase activating protein 22)
- LIMK2 (LIM domain kinase 2)
- ZMYND11 (zinc finger MYND-type containing 11)
- CXCL11 (C-X-C motif chemokine ligand 11)
- NOTCH1 (notch receptor 1)
- GHR (growth hormone receptor)
- CEP72 (centrosomal protein 72)
- ITGB6 (integrin subunit beta 6)
- TBC1D1 (TBC1 domain family member 1)
- ATG3 (autophagy related 3)
- IGF1R (insulin like growth factor 1 receptor)
- PTBP2 (polypyrimidine tract binding protein 2)
- ADAM10 (ADAM metallopeptidase domain 10)
- ACOX1 (acyl-CoA oxidase 1)
- NSDHL (NAD(P) dependent 3-beta-hydroxysteroid dehydrogenase NSDHL)
- DCAF6 (DDB1 and CUL4 associated factor 6)
- APOOL (apolipoprotein O like)
- BHLHE40 (basic helix-loop-helix family member e40)
- PTK2B (protein tyrosine kinase 2 beta)
- TALDO1 (transaldolase 1)
- ALDH3A2 (aldehyde dehydrogenase 3 family member A2)
- TRIM2 (tripartite motif containing 2)
- PRDM10 (PR/SET domain 10)
- CFAP45 (cilia and flagella associated protein 45)
- EIF5A (eukaryotic translation initiation factor 5A)
- ANXA2P1 (annexin A2 pseudogene 1)
- FNDC4 (fibronectin type III domain containing 4)
- CLCN7 (Cl-/H+ antiporter 7)
- KRIT1 (KRIT1 ankyrin repeat containing)
- ATP2A3 (ATPase sarcoplasmic/endoplasmic reticulum Ca2+ transporting 3)
- TMEM161A (transmembrane protein 161A)
- ATXN7L1 (ataxin 7 like 1)
- CCNL2 (cyclin L2)
- CRISP1 (cysteine rich secretory protein 1)
- CSNK2A1 (casein kinase 2 alpha 1)
- FOXM1 (forkhead box M1)
- APOC1 (apolipoprotein C1)
- CD6 (CD6 molecule)
- ACBD3 (acyl-CoA binding domain containing 3)
- CACYBP (calcyclin binding protein)
- ING1 (inhibitor of growth family member 1)
- CASP6 (caspase 6)
- HUS1 (HUS1 checkpoint clamp component)
- CDHR1 (cadherin related family member 1)
- PLA2G2E (phospholipase A2 group IIE)

Down-regulated or lower (79):
- ABCG1 (ATP binding cassette subfamily G member 1)
- ADCK2 (aarF domain containing kinase 2)
- ADGRE3 (adhesion G protein-coupled receptor E3)
- ALOX12 (arachidonate 12-lipoxygenase, 12S type)
- AP3S2 (adaptor related protein complex 3 subunit sigma 2)
- ARIH1 (ariadne RBR E3 ubiquitin protein ligase 1)
- ASF1A (anti-silencing function 1A histone chaperone)
- ASL (argininosuccinate lyase)
- ATP2A3 (ATPase sarcoplasmic/endoplasmic reticulum Ca2+ transporting 3)
- ATP2B2 (ATPase plasma membrane Ca2+ transporting 2)
- ATP8B4 (ATPase phospholipid transporting 8B4 (putative))
- BBS7 (Bardet-Biedl syndrome 7)
- BCLAF1 (BCL2 associated transcription factor 1)
- BEND5 (BEN domain containing 5)
- BICC1 (BicC family RNA binding protein 1)
- BIRC3 (baculoviral IAP repeat containing 3)
- BTNL3 (butyrophilin like 3)
- C7 (complement C7)
- CACNA2D1 (calcium voltage-gated channel auxiliary subunit alpha2delta 1)
- CALCOCO1 (calcium binding and coiled-coil domain 1)
- CALCRL (calcitonin receptor like receptor)
- CALML4 (calmodulin like 4)
- CAPNS1 (calpain small subunit 1)
- CCND2 (cyclin D2)
- CD47 (CD47 molecule)
- CDH18 (cadherin 18)
- CDK5RAP3 (CDK5 regulatory subunit associated protein 3)
- CDKL3 (cyclin dependent kinase like 3)
- CDKL5 (cyclin dependent kinase like 5)
- CEACAM21 (CEA cell adhesion molecule 21)
- CENPA (centromere protein A)
- CHRNA4 (cholinergic receptor nicotinic alpha 4 subunit)
- CHST2 (carbohydrate sulfotransferase 2)
- CMPK1 (cytidine/uridine monophosphate kinase 1)
- COL4A6 (collagen type IV alpha 6 chain)
- COL5A1 (collagen type V alpha 1 chain)
- CPA2 (carboxypeptidase A2)
- CPNE3 (copine 3)
- CYP2A6 (cytochrome P450 family 2 subfamily A member 6)
- DAXX (death domain associated protein)
- DCAKD (dephospho-CoA kinase domain containing)
- DLEC1 (DLEC1 cilia and flagella associated protein)
- DRD1 (dopamine receptor D1)
- DUSP10 (dual specificity phosphatase 10)
- EED (embryonic ectoderm development)
- ENO1 (enolase 1)
- ERG (ETS transcription factor ERG)
- FAM222B (family with sequence similarity 222 member B)
- FKBP14 (FKBP prolyl isomerase 14)
- FOS (Fos proto-oncogene, AP-1 transcription factor subunit)
- FUBP1 (far upstream element binding protein 1)
- FXYD3 (FXYD domain containing ion transport regulator 3)
- GABRG2 (gamma-aminobutyric acid type A receptor subunit gamma2)
- GGTLC2 (gamma-glutamyltransferase light chain 2)
- GMIP (GEM interacting protein)
- GPLD1 (glycosylphosphatidylinositol specific phospholipase D1)
- GPR63 (G protein-coupled receptor 63)
- GPX7 (glutathione peroxidase 7)
- GUCY1A2 (guanylate cyclase 1 soluble subunit alpha 2)
- IFFO1 (intermediate filament family orphan 1)
- INO80B (INO80 complex subunit B)
- LIMCH1 (LIM and calponin homology domains 1)
- LLPH (LLP homolog, long-term synaptic facilitation factor)
- NOP14-AS1 (NOP14 antisense RNA 1)
- NQO2 (N-ribosyldihydronicotinamide:quinone dehydrogenase 2)
- OXA1L (OXA1L mitochondrial inner membrane insertase)
- OXCT1 (3-oxoacid CoA-transferase 1)
- PIGB (phosphatidylinositol glycan anchor biosynthesis class B)
- PKLR (pyruvate kinase L/R)
- PRUNE1 (prune exopolyphosphatase 1)
- PTPRC (protein tyrosine phosphatase receptor type C)
- SLC37A4 (solute carrier family 37 member 4)
- STAT5B (signal transducer and activator of transcription 5B)
- TGFBR2 (transforming growth factor beta receptor 2)
- TIMM17B (translocase of inner mitochondrial membrane 17B)
- TMEM109 (transmembrane protein 109)
- WASF3 (WASP family member 3)
- ZNF821 (zinc finger protein 821)
- ZNF83 (zinc finger protein 83)
